Organism: Homo sapiens
Source: Harmonizome dataset CMAP Signatures of Differentially Expressed Genes for Small Molecules
Set type: small molecule perturbation
Association: gene-small molecule associations by differential expression of gene following small molecule perturbation
Measurement: gene expression by microarray

Increased expression (97):
- ABCA2 (ATP binding cassette subfamily A member 2)
- ADA2 (adenosine deaminase 2)
- AMPD3 (adenosine monophosphate deaminase 3)
- ANGPT4 (angiopoietin 4)
- APOC1 (apolipoprotein C1)
- APOL2 (apolipoprotein L2)
- ARSA (arylsulfatase A)
- ATP13A2 (ATPase cation transporting 13A2)
- ATP9A (ATPase phospholipid transporting 9A)
- CACNB1 (calcium voltage-gated channel auxiliary subunit beta 1)
- CAMK4 (calcium/calmodulin dependent protein kinase IV)
- CCDC9 (coiled-coil domain containing 9)
- CCN4 (cellular communication network factor 4)
- CD1A (CD1a molecule)
- CD6 (CD6 molecule)
- CDKN2A (cyclin dependent kinase inhibitor 2A)
- CDON (cell adhesion associated, oncogene regulated)
- CLCF1 (cardiotrophin like cytokine factor 1)
- CLEC4A (C-type lectin domain family 4 member A)
- COL6A1 (collagen type VI alpha 1 chain)
- CRABP2 (cellular retinoic acid binding protein 2)
- CRAT (carnitine O-acetyltransferase)
- CXCR3 (C-X-C motif chemokine receptor 3)
- DNMT3A (DNA methyltransferase 3 alpha)
- DOCK6 (dedicator of cytokinesis 6)
- EXOSC2 (exosome component 2)
- EXTL3 (exostosin like glycosyltransferase 3)
- FCGR3B (Fc gamma receptor IIIb)
- FUT7 (fucosyltransferase 7)
- FXYD7 (FXYD domain containing ion transport regulator 7)
- GCNT3 (glucosaminyl (N-acetyl) transferase 3, mucin type)
- GGA3 (golgi associated, gamma adaptin ear containing, ARF binding protein 3)
- GLP1R (glucagon like peptide 1 receptor)
- GRPR (gastrin releasing peptide receptor)
- HDC (histidine decarboxylase)
- HEG1 (heart development protein with EGF like domains 1)
- HEMK1 (HemK methyltransferase 1, mitochondrial release factors N(5)-glutamine)
- HIGD2A (HIG1 hypoxia inducible domain family member 2A)
- HLA-DPB1 (major histocompatibility complex, class II, DP beta 1)
- HOXA11 (homeobox A11)
- HOXD1 (homeobox D1)
- HSD11B1 (hydroxysteroid 11-beta dehydrogenase 1)
- IDH3G (isocitrate dehydrogenase (NAD(+)) 3 non-catalytic subunit gamma)
- IGFBP5 (insulin like growth factor binding protein 5)
- IGHM (immunoglobulin heavy constant mu)
- IL11 (interleukin 11)
- INE1 (inactivation escape 1)
- LAMA5 (laminin subunit alpha 5)
- LEFTY1 (left-right determination factor 1)
- LRFN4 (leucine rich repeat and fibronectin type III domain containing 4)
- MAPK8IP1 (mitogen-activated protein kinase 8 interacting protein 1)
- MDFI (MyoD family inhibitor)
- MLPH (melanophilin)
- MUC3A (mucin 3A, cell surface associated)
- MUC6 (mucin 6, oligomeric mucus/gel-forming (gene/pseudogene))
- MYL11 (myosin light chain 11)
- NEBL (nebulette)
- NFKBIB (NFKB inhibitor beta)
- NOP14-AS1 (NOP14 antisense RNA 1)
- NPFFR1 (neuropeptide FF receptor 1)
- OPRPN (opiorphin prepropeptide)
- OVGP1 (oviductal glycoprotein 1)
- PACS1 (phosphofurin acidic cluster sorting protein 1)
- PCDHGA10 (protocadherin gamma subfamily A, 10)
- PEX10 (peroxisomal biogenesis factor 10)
- PIEZO2 (piezo type mechanosensitive ion channel component 2)
- PKD1 (polycystin 1, transient receptor potential channel interacting)
- PLSCR3 (phospholipid scramblase 3)
- PMCHL1 (pro-melanin concentrating hormone like 1 (pseudogene))
- PPP2R3A (protein phosphatase 2 regulatory subunit B''alpha)
- RASGRP2 (RAS guanyl releasing protein 2)
- RNF17 (ring finger protein 17)
- RNF39 (ring finger protein 39)
- RPL7 (ribosomal protein L7)
- RSPH14 (radial spoke head 14 homolog)
- SCARB2 (scavenger receptor class B member 2)
- SERPINB3 (serpin family B member 3)
- SLAMF8 (SLAM family member 8)
- SLC4A8 (solute carrier family 4 member 8)
- SPDEF (SAM pointed domain containing ETS transcription factor)
- STAT4 (signal transducer and activator of transcription 4)
- TAPBP (TAP binding protein)
- TAPBPL (TAP binding protein like)
- TBC1D2 (TBC1 domain family member 2)
- TBCD (tubulin folding cofactor D)
- TBX6 (T-box transcription factor 6)
- TCF20 (transcription factor 20)
- TFAP2C (transcription factor AP-2 gamma)
- TK2 (thymidine kinase 2)
- TNK1 (tyrosine kinase non receptor 1)
- TRAF4 (TNF receptor associated factor 4)
- USP12 (ubiquitin specific peptidase 12)
- UTY (ubiquitously transcribed tetratricopeptide repeat containing, Y-linked)
- VIPR2 (vasoactive intestinal peptide receptor 2)
- ZNF205 (zinc finger protein 205)
- ZNF484 (zinc finger protein 484)
- ZNF862 (zinc finger protein 862)

Decreased expression (97):
ABCA11P ACYP1 ANAPC2 ANKS1A ANO10 AP4M1 APPL2 BBS7 BPGM CASD1 CCNJ CDK3 CDKN2D CHRNA5 CISH CREB3 CRNKL1 CRYZ DDHD2 DDX31 DIXDC1 DNA2 DNAJA3 DOLK DTWD1
E2F6 EMD EPHX1 ERMAP FANCF FKBP14 GALNT12 GK3 GPR85 GUSBP3 H2BC15 HMGB3 HS1BP3 HSPBP1 ICAM3 IFI6 IFIT3 IFT56 IMPDH1 INPP1 KIAA0753 KLF10 LINC00597 LOC157562 LTB4R
MAFB MMACHC MPDU1 MYD88 NFS1 NPIPB3 NR1H3 NT5C ODF2 PDPR PECR PMCH PPARG PRRG1 PTGES2 RBM7 RINT1 RPAIN RPIA RUFY2 SERPINE2 SGTA SLC16A4 SLC31A1 SOAT1
SPAG1 SPRING1 SYF2 TAF6 TCFL5 THOP1 TIGAR TRAPPC11 UBE2S UNC93B1 VCPKMT VPS39 VPS8 YEATS4 ZCCHC2 ZNF10 ZNF215 ZNF250 ZNF354A ZNF529 ZNF573 ZNF667

Gene list: sotalol-2918
